# CPC005 MCF7 24H-cmpd-1-10.0

Organism: Homo sapiens
Source: Enrichr library LINCS L1000 Chem Pert
Set type: genes differentially expressed after treatment with a drug or compound
Resource: https://clue.io/

Up-regulated or higher (17):
- DPF2 (double PHD fingers 2)
- ZYX (zyxin)
- ARHGAP26 (Rho GTPase activating protein 26)
- GNRHR (gonadotropin releasing hormone receptor)
- MEAK7 (MTOR associated protein MEAK7)
- ATP1B1 (ATPase Na+/K+ transporting subunit beta 1)
- L1CAM (L1 cell adhesion molecule)
- PTGES (prostaglandin E synthase)
- ZSCAN12 (zinc finger and SCAN domain containing 12)
- IL16 (interleukin 16)
- TGFB2 (transforming growth factor beta 2)
- ZP2 (zona pellucida glycoprotein 2)
- LOX (lysyl oxidase)
- SYDE1 (synapse defective Rho GTPase activating protein 1)
- LRP3 (LDL receptor related protein 3)
- DYNC1LI2 (dynein cytoplasmic 1 light intermediate chain 2)
- PNP (purine nucleoside phosphorylase)

Down-regulated or lower (15):
- CES3 (carboxylesterase 3)
- PRUNE1 (prune exopolyphosphatase 1)
- ARHGAP25 (Rho GTPase activating protein 25)
- PRELP (proline and arginine rich end leucine rich repeat protein)
- MYL9 (myosin light chain 9)
- STAT5B (signal transducer and activator of transcription 5B)
- LSR (lipolysis stimulated lipoprotein receptor)
- ASB1 (ankyrin repeat and SOCS box containing 1)
- ULK2 (unc-51 like autophagy activating kinase 2)
- CDKL5 (cyclin dependent kinase like 5)
- OXCT1 (3-oxoacid CoA-transferase 1)
- CBFA2T2 (CBFA2/RUNX1 partner transcriptional co-repressor 2)
- DUSP3 (dual specificity phosphatase 3)
- DAXX (death domain associated protein)
- ACTB (actin beta)
